# BRD-K70917163_6-amino-1-[2-(3,4-dimethoxyphenyl)ethyl]-2-thioxo-2,3-dihydro-4(1H)-pyrimidinone MLS000052933-02_HT29_6.0_h_10.0_um

Organism: Homo sapiens
Source: Harmonizome dataset LINCS L1000 CMAP Signatures of Differentially Expressed Genes for Small Molecules
Set type: small molecule perturbation
Association: gene-small molecule associations by differential expression of gene following small molecule perturbation
Measurement: gene expression by L1000 assay

Increased expression (132):
1060P11.3, ABCG2, ACOT7, ADAMTS1, AKR1B1, ALDH1A2, ALDOC, AMD1, AMDHD2, AQP3, ARL6IP5, ATG2A, ATP1B3, ATP6V1D, BAG3, BLVRA, BNIP3L, CCND3, CDK19, CDKN1A, CDKN1C, CFD, CHCHD7, CHEK2, CHPT1,
CIB1, COG5, CTR9, CXCL5, DLD, DNAJB1, ECI2, EIF1AY, ENTPD4, FKBP14, FOXO4, FUCA1, G6PD, GADD45B, GLRX, GNAI2, GNG12, GNS, H2BC12, HEBP1, HLTF, HMGCS1, HOXC6, HSPA1A, IDI1,
IFI27, IFI6, IFT20, IGFBP2, JARID2, JPT1, KCTD5, LAMP2, LEF1, LIPA, LITAF, LPIN1, LRP4, MAB21L2, MAGED1, MAN2B1, MAP1LC3B, MGST3, MLF1, MPZL1, MXRA7, NDRG3, NEU1, NOSIP, NPC2,
NUP98, NUPR1, OAT, OPN3, OSBPL8, OSTM1, PALLD, PBXIP1, PHF20, PIP4K2C, PLA2G15, POLR1D, PRAME, PRDX1, PROM1, PRPF4, PRSS3, PTP4A1, QPCT, RAD9A, RARRES1, RCAN1, RFK, RIOK3, RTN3,
SACS, SAT1, SCML1, SEPTIN6, SERPINB9, SERPINE2, SERPINI1, SIGIRR, SKAP2, SNAP23, SNN, SRGN, SRPX, STK17A, STXBP1, TAX1BP1, TBC1D31, TBC1D4, TBPL1, TFPI, TM4SF1, TNFRSF10B, TRAK2, TRAM1, TSNAX,
TSPAN13, TSPAN4, TUFT1, UGCG, VAT1, WIPI1, XYLT1

Decreased expression (64):
- TMPO (thymopoietin)
- PTGIS (prostaglandin I2 synthase)
- TF (transferrin)
- MYOF (myoferlin)
- MCCC2 (methylcrotonyl-CoA carboxylase subunit 2)
- GUCY1A1 (guanylate cyclase 1 soluble subunit alpha 1)
- CXCL10 (C-X-C motif chemokine ligand 10)
- DPYSL3 (dihydropyrimidinase like 3)
- STEAP3 (STEAP3 metalloreductase)
- GPX2 (glutathione peroxidase 2)
- PBX1 (PBX homeobox 1)
- TTC39A (tetratricopeptide repeat domain 39A)
- XIST (X inactive specific transcript)
- POGK (pogo transposable element derived with KRAB domain)
- NVL (nuclear VCP like)
- NIBAN1 (niban apoptosis regulator 1)
- CXCL9 (C-X-C motif chemokine ligand 9)
- BPTF (bromodomain PHD finger transcription factor)
- FBXO28 (F-box protein 28)
- FERMT1 (FERM domain containing kindlin 1)
- KEAP1 (kelch like ECH associated protein 1)
- MYC (MYC proto-oncogene, bHLH transcription factor)
- ST6GAL1 (ST6 beta-galactoside alpha-2,6-sialyltransferase 1)
- CLC (Charcot-Leyden crystal galectin)
- FOSL1 (FOS like 1, AP-1 transcription factor subunit)
- SULF1 (sulfatase 1)
- ATF5 (activating transcription factor 5)
- PAFAH1B1 (platelet activating factor acetylhydrolase 1b regulatory subunit 1)
- ASGR2 (asialoglycoprotein receptor 2)
- HOXB2 (homeobox B2)
- SLC27A3 (solute carrier family 27 member 3)
- USP1 (ubiquitin specific peptidase 1)
- RCAN2 (regulator of calcineurin 2)
- COL4A6 (collagen type IV alpha 6 chain)
- TFR2 (transferrin receptor 2)
- GASK1B (golgi associated kinase 1B)
- MPO (myeloperoxidase)
- ESRP2 (epithelial splicing regulatory protein 2)
- FCER1A (Fc epsilon receptor Ia)
- TDO2 (tryptophan 2,3-dioxygenase)
- PXDN (peroxidasin)
- WARS1 (tryptophanyl-tRNA synthetase 1)
- MECOM (MDS1 and EVI1 complex locus)
- MPDU1 (mannose-P-dolichol utilization defect 1)
- ARMCX2 (armadillo repeat containing X-linked 2)
- COL4A5 (collagen type IV alpha 5 chain)
- PLK1 (polo like kinase 1)
- CXCL11 (C-X-C motif chemokine ligand 11)
- CPE (carboxypeptidase E)
- SERPINA1 (serpin family A member 1)
- EREG (epiregulin)
- IGHM (immunoglobulin heavy constant mu)
- DENND2D (DENN domain containing 2D)
- S100A8 (S100 calcium binding protein A8)
- APOA2 (apolipoprotein A2)
- GSE1 (Gse1 coiled-coil protein)
- OBSL1 (obscurin like cytoskeletal adaptor 1)
- UBE2J1 (ubiquitin conjugating enzyme E2 J1)
- AZGP1 (alpha-2-glycoprotein 1, zinc-binding)
- PWP1 (PWP1 homolog, endonuclein)
- JADE2 (jade family PHD finger 2)
- RPL10 (ribosomal protein L10)
- PBX3 (PBX homeobox 3)
- ANXA10 (annexin A10)
